Organism: Homo sapiens
Source: Harmonizome dataset LINCS L1000 CMAP CRISPR Knockout Consensus Signatures
Set type: gene perturbation
Association: gene-gene associations by differential expression of gene A following perturbation of gene B
Measurement: gene expression by L1000 assay

Increased expression (249):
CXCL8, CSTA, SCGB1D2, MMP12, SCGB2A1, TACSTD2, SCGB2A2, S100A9, PTPRO, MT1E, SCPEP1, UCHL1, GLUL, S100A8, IFI27, H1-2, ADIRF, IL1RN, LSM5, DEFB1, MXRA5, CHI3L1, ACKR3, TIMP3, SFRP4,
CLEC2B, ALOX5AP, AQP1, ESR1, GPNMB, FAM107A, FXYD3, CD200, MT1M, PTHLH, LCN2, BEX4, ASCL1, VSNL1, KRT15, NUP58, SPP1, STX12, CCL20, H2AC6, SRGN, EMP1, ACP5, NTRK2, RGCC,
MAOA, ATP6V1C1, FRS2, SORD, EHF, KRT19, ADM, ANXA1, TNFSF10, MNDA, CFAP20, AREG, ADAM10, H2BC5, MAGEH1, PTGER4, RNASE6, AKR1C3, ARMCX6, ARHGEF6, SERPINB2, G0S2, VWA5A, HK2, ARHGEF3,
SLC2A3, CYP4B1, TOX3, RNF128, PPP1R15A, BHLHE41, DDIT3, MYB, CSRP3, CIAPIN1, LPAR6, NAMPT, DNAJB9, JAK2, DHRS9, SCN3A, RAPGEF5, CDC42, WFDC2, RAB8B, ASRGL1, LY96, ABHD5, GCLM, RAB11FIP1,
PER2, H2AC8, ATF3, PIR, PTS, ABCG1, CXCL2, MMP1, B3GNT2, MS4A3, ELOVL5, MT1G, CDC37L1, KLK10, COL14A1, GULP1, GCLC, ZBED2, CPE, ZNF331, LEFTY1, CORO1C, CTSH, MS4A4A, GOLT1B,
MT1X, CSNK1A1, CLTB, STC2, OLFM1, OSER1, SATB2, AZIN1, COPS2, SLC26A3, GPRC5A, CLCA4, ARMCX3, TMEM50B, PHF20, SERPINF1, ITM2C, PEA15, TFF3, TBPL1, ARMCX1, LARP6, BAMBI, OLFM4, KLHL9,
CDC27, CD69, NPIPB3, MAF, COBL, NAPG, ABHD17B, MOB4, UGDH, GABPB1, GLA, SMNDC1, BCL10, PRNP, SLC9A6, PMAIP1, CLDN8, APOC1, SLC30A1, SPINK1, MMP3, PFDN4, GARRE1, YOD1, HSPA6,
ELL2, TMEM33, CDH1, FCGBP, ADAMTS1, MT1F, ID4, ITM2A, MT1H, CXCL10, UQCRH, RIT1, ATP5MJ, MAFF, LTBP2, GRAMD2B, FCGR2A, CLDND1, NSDHL, CCL14, ELMO1, CD40, ZW10, BCL2A1, LITAF,
AKR1C2, LUM, FEZ1, SYNJ1, GSPT2, CXADR, MECOM, IRS2, ADO, C1orf54, SV2B, STAM, WDR43, IL1B, WDR48, MCL1, CXCL11, HSPA2, APOC2, TOPORS, IFI16, INSL3, ZCCHC2, PDP1, DPM3,
ELOC, BAZ2B, WAPL, HAL, MSMO1, RNASE1, KLK7, GSTM3, CTSK, DOK5, ENSA, GEM, AKR1C1, ZBTB10, TAF9, SAT1, FTH1, NUDT4, DCN, UBA6, TCF12, PNO1, SNIP1, SLPI

Decreased expression (249):
DES, ACTA1, TNNI2, ABCC3, KLHL41, DLK1, MB, TNNC1, TTN, AURKB, TSPAN4, CKM, PLXNB2, MGLL, MYL1, LIG1, TNNC2, TGFBI, MYL2, RNASEH2A, CCL5, PDLIM3, CYFIP2, TNNT1, NKG7,
TNNI1, SLC38A10, ACADVL, KIF20A, SPATA20, CIRBP, EEF1A2, PAN2, GALE, AGR2, TGFB1, MYBL1, SORL1, CLIC3, IFITM2, MYH3, COCH, PDLIM2, AKT1, SMTN, ETFB, STUB1, TCAP, IFRD2, SLC4A4,
SIRT3, ACTC1, MYBL2, CRIP1, ERBB2, ENO3, SORBS3, ILK, USP13, LGALS3BP, PTGER2, SLC2A4RG, IMPA2, ASF1B, SLN, AMDHD2, PLXND1, MYH2, BIN1, SEMA3C, AP1G2, TIMELESS, SLC67A1, ACAA2, SMPX,
STK10, ALDH1A1, TYK2, LOX, PSME1, PRF1, IL32, LSS, TARP, ADGRE1, SLC16A6, MYL11, ATP8A1, PLOD3, SLC25A1, PAX5, ALDOA, ANXA4, FGFR3, SDHA, SULT1A1, CDC25B, DYSF, MYOT, TRIM28,
IFITM3, KANK2, CD151, GRB14, ATP2A1, GYS1, CAMKK2, MTA1, TPM2, SMC1A, POLE, PRKCA, FXYD6, CDC20, SNRPB, SERPINB6, ADSL, DGKD, PLCB3, MYOZ2, COL2A1, CRIP2, TNK2, FKBP10, TACC3,
FPGS, CREB3L1, GNA11, MCM5, BMP4, ENG, IFI35, ATP2A2, CD79B, SYNE2, BCKDK, TSPAN9, MLEC, AGTR1, TCL1A, MPRIP, DLGAP5, CDK5RAP3, EPHB4, MFAP2, TK1, DVL1, MVP, FBN2, REEP1,
TWF2, SEPTIN9, LPP, LDB3, CYC1, MLXIP, NFATC3, PRIM1, IARS2, TPM3, TIMM17B, CDC45, ZDHHC11, PAX6, CD19, GGA1, SULT1C2, ZNF185, ITPR3, PCNT, LAMA5, ACTN2, CLIP2, ACTN4, XPNPEP1,
FLNA, RNPEP, POLDIP2, CDK2AP1, FAM120A, MYBPC1, CALML5, PACSIN2, GUSB, TEAD4, CD8A, PPP1CA, MS4A1, MDK, PXDN, GMPPA, CDCA4, PPM1F, CAD, PSD3, MCM7, CSK, MAP3K6, CHRNA1, PKD1,
SYNM, INPP5A, FBXO11, JAK1, IQSEC1, MET, NCOR2, CHST15, MGAT4B, SEPTIN10, SMARCC2, TBC1D16, CSGALNACT1, TFF2, FILIP1L, ECHS1, SMARCA4, YBX3, MXRA7, MYBPC2, BAG6, ARFGAP3, PLEC, SFXN3, COLEC12,
FUS, VCAM1, PKD1P1, DKK1, FDXR, COL6A1, NES, FKBP11, POGLUT2, MACROD1, TNNT3, SDC1, LOXL2, PTBP1, RANBP1, CILP, TUBB2B, GNAI2, PLSCR3, OAS1, MAP3K3, MAPK1IP1L, MTG1, RHBDF2

Gene list: BUD31
BUD31 homolog (S. cerevisiae).  (NCBI Entrez Gene Database, 8896)
Link: https://ncbi.nlm.nih.gov/gene/8896
